# Famciclovir-1200 mg/kg in Saline-Rat-Liver-5d

Organism: Rattus norvegicus
Source: Enrichr library DrugMatrix
Set type: genes differentially expressed in rat or human cells and tissues after a compound
Resource: https://ntp.niehs.nih.gov/drugmatrix/

Up-regulated or higher (323):
Aadac, Acaa2, Acp3, Adtrp, Auh, Akap4, Akr1c14, Akr7a3, Alad, Ang, Ankrd13c, Anxa1, Apoa2, Apoa5, Araf, Arl8b, As3mt, Atf3, Atp5f1a, Atp5f1c, Atp5mf, Atp5pb, Atp5po, Atp6v1f, Atraid,
Baat, Babam2, Bcap31, Bola1, Bri3, Btf3, Btf3l4, Btg2, Bud31, Bzw1, C18h18orf32, C1galt1c1, C1h11orf98, C4bpb, C5h1orf50, C5l1, Ca3, Calm2, Cbr4, Ccl22, Ccl6, Ccz1, Cdc42, Cdo1, Cela1,
Cept1, Ces1c, Cfap20, Chmp5, Churc1, Ciao2b, Cib1, Cisd1, Cks1b, Clpx, Cmbl, Cmc1, Cnih4, Cnn3, Cox14, Cox7a2l, Cox7b, Crem, Cstb, Ctsl, Cxcl1, Cyp2c22, Cyp3a18, Ddc, Decr1,
Dmac1, Dnaja2, Dnajc15, Dnajc24, Dph3, Dusp11, Ebpl, Eef1e1, Eif2s1, Eif2s2, Eif3h, Emc3, Esd, Fabp1, Fabp7, Fahd2a, Fam162a, Farsb, Fcf1, Fetub, Fkbp11, Fmc1, Fmo5, Ftcd, Fth1,
Gadd45gip1, Gch1, Gchfr, Glod5, Glul, Glyatl2, Gmfg, Gnpnat1, Grpel1, Gsta2, Gstp1, Gtf2h5, Hacd2, Hacl1, Hadh, Hao2, Havcr1, Hprt1, Hsbp1, HSD3B, Hspe1, Icam1, Inmt, Isca2, Itih4,
Itpa, Jagn1, Jtb, Kcnt1, Kmo, Kmt2b, Krcc1, Lactb2, LOC494529, LOC679725, Ltap1, Lyplal1, Map2k5, Mat2b, Mcee, Mdh2, Med21, Memo1, Mgmt, Micos10, Mmp14, Mrpl15, Mrpl16, Mrpl17, Mrpl18,
Mrpl21, Mrpl28, Mrpl30, Mrpl32, Mrpl42, Mrpl43, Mrpl53, Mrps16, Mrps23, Mrps30, Mrps31, Mrps33, Mrps35, Mrps7, Msantd5, Mtch2, Mterf4, Mtss1, Mtx2, Nae1, Naxd, Ndufa5, Ndufb11, Ndufb5, Ndufb8,
Ndufs6, Nedd8, Nfe2l2, Nipsnap3a, Nit2, Nme2, Nme3, Npc2, Nudt7, Nupr1, Orm1, Osbpl9, Pah, Pcca, Pccb, Pdcd2, Pdcd6ip, Pdia5, Pdlim1, Pemt, Pet100, Pfdn1, Pfdn5, Pgcka1, Phpt1,
Pigu, Plpbp, Polg2, Polr1h, Polr2f, Polr2g, Pon2, Pop5, Popdc2, Ppp2r5e, Prdx1, Prdx2, Psma2, Psma4, Psma5, Psma6, Psmb2, Psmb4, Psmb7, Psme1, Ptcd3, Pxmp2, Rab11a, Rack1, Ran,
Rbbp7, Rbis, Rbp1, Rcl1, Retreg1, RGD1561181, RGD1564906, Rida, Rnase4, Rnf128, Rnf7, Rnls, Rpl10a, Rpl12, Rpl21, Rpl23, Rpl32, Rpl35a, Rps10, Rps11, Rps15, Rps17, Rps19, Rps20, Rps3a,
Rps5, Rps6, Rps8, Rraga, Rsl1d1, Sar1b, Sdhd, Sec11a, Sec11c, Selenof, Selenoh, Selenoi, Selenow, Serpina10, Serpina3c, Sert1, Sfr1, Skic8, Slc10a1, Slc25a33, Smim26, Smim8, Snrnp27, Snrpel1, Snw1,
Snx2, Snx5, Sod1, Sparcl1, Spp2, Srd5a2, Stmp1, Stradb, Sub1, Sult1b1, SULT1C1, Sult1e1, Sult2a1, Tbca, Tceal8, Tceal9, Tcp1, Tgoln2, Timm10, Timm10b, Timm23, Timm8a1, Tmed10, Tmem11, Tmem126a,
Tmem14c, Tmem256, Tmem50a, Tpd52l2, Ttc1, Txn1, Txndc12, Tyrobp, Ube2b, Ugt2b15, Unc50, Upb1, Uqcc2, Uqcrh, Urod, Use1, Uxt, Vdac3, Vps29, Washc3, Wfdc2, Yipf1, Zfand6

Down-regulated or lower (277):
Fah Acox1 Wbp1l Rbm8a Rdh7 Nrep Cfi Rnf10 Gstt3 Cebpa Sigmar1 Gjb1 Tmbim6 Mgst1 Smim14 Hpn Acadm Nr1h4 Grhpr Myh9 Cp Vkorc1 Uox Alb Ctsf
Cideb Rpl39 Echs1 Cd302 Gamt Ccdc47 Acads Sumo3 Apoe Kcna2 Osgin1 Prodh1 Sephs2 Cyp2e1 Nit1 Tmem150a Hmga2 Cyp2c6 Trap1 Pgap6 Pkdcc Asxl1 Apcs Uso1 Aldh6a1
Rarres2 Pabir1 Gstm1 Gsta3 Napa Ei24 Mmp2 Samm50 Oaf Azgp1 Stat2 Katnbl1 Hp Stard10 Cyp1a2 Comt Ephx1 Dusp2 Tsc22d1 Thada Ak3 Cyp4f6 Col18a1 Dmgdh Mpc1 Canx
Kdelr1 Slco2b1 Smpd1 Aox1 Taldo1 Klkb1 Mgat3 Acox2 Acp2 Hal Ppp4r3a Slc27a2 Rmnd5a Znrf1 C9 Fbxw5 Abhd14b Ncln Gbe1 Inhbe Rpl6 Stac3 Scn4a Akr1d1 Tollip
Gc Serping1 Rpl18 Hsd3b7 Cldn3 Eci3 Rrp7a Retsat Itih3 Furin Slc22a7 Pmvk Lcat Tmem176a Abcc6 Cyp2c11 Mat1a Slc25a25 Cd74 Psmg1 Ppif Slc38a3 Sparc Cdh1 Amacr
Papss2 C4bpa Slc38a2 Selenop Apoc1 Pck1 LOC690768 Nrbp2 Acy1 Adi1 Lamp1 RGD1565889 Scarb1 Csad Pts Pklr Tpt1 Arf5 Smap2 Adh1c Nlgn2 Rad23b P4hb Plpp3 Ctsc
Ttn Mst1 Plg Proc Cdh17 Srd5a1 Fasn Slc22a18 Pttg1ip Ctdsp1 Etfb C3 Larp4b Acsl4 Msmo1 Pdia3 Atp5f1d Helz2 Tmem135 Cyp2a2 Atp5mc3 Pecr Dgat2 Pdia4 Xylb
Mpnd Ehhadh Clu Copz1 G0s2 Srsf5 Psme4 Cyp2f4 Wbp2 Papss1 C13h1orf115 Ahcy Pon1 Mtarc1 Macrod1 Ethe1 Dcaf4 Tat Gda Haao Prkd3 Cyp3a23-3a1 Slc2a2 Urah C1qa
Ppp1r3c Nr1h3 Gmppa Cyb5a Cbs F5 Hsd17b2 Mif Tmem205 Slc25a10 Serpina3m Prodh2 Sc5d Acsl1 Coa5 Mpst Vtn Mrfap1 Acaa1b Fads1 Ndufb10 Gnmt Tst Cavin3 Abcb11
Tmed9 Bsg Fam120a Fbp1 Cth Cycs Hspa5 Arap1 Phlda3 Serpina11 Apoa1 Plau Cyp7a1 Plbd2 Fgb Eef2 Slc7a9 Amfr Pigr Mgat4b Serpina3n Csrp1 Fads2 Hspa8 G6pc1
Tubb4b Prelid1 Lrp1 Nptxr Tsku Copb2 Pgrmc1 Serpind1 C1qb Bach1 Tmed2 RT1-Da Ctsh Mtarc2 Akr1a1 Hrg Khk Adora3 Acly Cops9 Selenbp1 Uqcrc2 Dab2ip Tram1 Tmem97
Vps51
